Organism: Homo sapiens
Source: Harmonizome dataset LINCS L1000 CMAP Signatures of Differentially Expressed Genes for Small Molecules
Set type: small molecule perturbation
Association: gene-small molecule associations by differential expression of gene following small molecule perturbation
Measurement: gene expression by L1000 assay

Increased expression (89):
SLC67A1, LPAR6, GAS6, CX3CR1, TAGLN, OXTR, AQP1, PLEKHM1, PIR, SERPINE1, BST2, CEBPD, RPL31, CASP1, EPHX1, GJA1, CCNG1, GPX3, CD74, CYBRD1, LUM, ALDH2, C1S, SELENBP1, HLA-E,
SELENOP, BTBD3, HLA-DPB1, IGF1, TNFSF10, PLAAT3, PDGFRL, ALDH6A1, SPON2, HSPA2, SPATA20, DDX17, EFNA1, COL1A1, HLA-DRB1, HLA-DRA, P2RX4, RASSF2, MAGED1, CFH, H1-2, VCAN, C1R, SLC7A7, TFPI,
DCN, C1RL, 1060P11.3, PON2, IFITM1, SULT1A1, HLA-B, ZSCAN18, SOX2, MVP, COL1A2, COL5A2, MFAP5, TRIM22, ASS1, PTP4A3, RCBTB2, COL3A1, SCRG1, ST6GALNAC2, GSDMB, VAV3, PLAAT4, ITM2C, HLA-DPA1,
ADD3, CLCA4, MDFIC, RNASE1, FKBP14, SPARC, HLA-DMA, ELOVL5, AKR1C3, C3, GPM6B, FSTL1, PBX1, DAPK1

Decreased expression (59):
- CST6 (cystatin E/M)
- MMP1 (matrix metallopeptidase 1)
- S100P (S100 calcium binding protein P)
- GTPBP4 (GTP binding protein 4)
- STX1A (syntaxin 1A)
- STK10 (serine/threonine kinase 10)
- FOXC1 (forkhead box C1)
- TGFA (transforming growth factor alpha)
- GALNT14 (polypeptide N-acetylgalactosaminyltransferase 14)
- MS4A3 (membrane spanning 4-domains A3)
- FABP5 (fatty acid binding protein 5)
- PHLDA2 (pleckstrin homology like domain family A member 2)
- PKIA (cAMP-dependent protein kinase inhibitor alpha)
- IER3 (immediate early response 3)
- CD55 (CD55 molecule (Cromer blood group))
- CCND1 (cyclin D1)
- LEF1 (lymphoid enhancer binding factor 1)
- DUSP4 (dual specificity phosphatase 4)
- VAT1 (vesicle amine transport 1)
- AQP3 (aquaporin 3 (Gill blood group))
- CDC25A (cell division cycle 25A)
- TLR4 (toll like receptor 4)
- TCL1A (TCL1 family AKT coactivator A)
- TACSTD2 (tumor associated calcium signal transducer 2)
- PHLDA1 (pleckstrin homology like domain family A member 1)
- NOLC1 (nucleolar and coiled-body phosphoprotein 1)
- HES1 (hes family bHLH transcription factor 1)
- TRBC1 (T cell receptor beta constant 1)
- ACOT7 (acyl-CoA thioesterase 7)
- MCM10 (minichromosome maintenance 10 replication initiation factor)
- MT1X (metallothionein 1X)
- ID1 (inhibitor of DNA binding 1)
- PFKP (phosphofructokinase, platelet)
- ALDH1A3 (aldehyde dehydrogenase 1 family member A3)
- MMP9 (matrix metallopeptidase 9)
- EPB41L4B (erythrocyte membrane protein band 4.1 like 4B)
- DKK1 (dickkopf Wnt signaling pathway inhibitor 1)
- CXCL13 (C-X-C motif chemokine ligand 13)
- SPRY4 (sprouty RTK signaling antagonist 4)
- CST7 (cystatin F)
- SLC20A1 (solute carrier family 20 member 1)
- RAD51C (RAD51 paralog C)
- MAFF (MAF bZIP transcription factor F)
- CCL19 (C-C motif chemokine ligand 19)
- SOX9 (SRY-box transcription factor 9)
- PRG2 (proteoglycan 2, pro eosinophil major basic protein)
- CSTA (cystatin A)
- CAB39 (calcium binding protein 39)
- CEMIP2 (cell migration inducing hyaluronidase 2)
- CXCL8 (C-X-C motif chemokine ligand 8)
- FGF13 (fibroblast growth factor 13)
- SPRY2 (sprouty RTK signaling antagonist 2)
- ANXA3 (annexin A3)
- MT1G (metallothionein 1G)
- SPINK1 (serine peptidase inhibitor Kazal type 1)
- AXIN1 (axin 1)
- SLC6A14 (solute carrier family 6 member 14)
- SLCO4A1 (solute carrier organic anion transporter family member 4A1)
- FOSL1 (FOS like 1, AP-1 transcription factor subunit)

Gene set: BRD-K16478699_PLX-4720_A375_24_h_0.04_um
